Temsirolimus_SNU-1
Homo sapiens, Harmonizome dataset Tahoe Therapeutics Tahoe 100M Perturbation Atlas

Temsirolimus perturbation in SNU-1 cell line (Tahoe Therapeutics)

Set type: drug perturbation
Association: gene-drug perturbation associations by differential expression of gene following drug perturbation
Measurement: gene expression by RNA-seq

Increased expression (100):
- PDE4D (phosphodiesterase 4D)
- RPL3 (ribosomal protein L3)
- VMP1 (vacuole membrane protein 1)
- CITED2 (Cbp/p300 interacting transactivator with ED-rich tail 2)
- GOLGA4 (golgin A4)
- EEF1A1 (eukaryotic translation elongation factor 1 alpha 1)
- KMT2E (lysine methyltransferase 2E (inactive))
- CCNL1 (cyclin L1)
- AKAP9 (A-kinase anchoring protein 9)
- PHLDA1 (pleckstrin homology like domain family A member 1)
- KMT2C (lysine methyltransferase 2C)
- PCBP2 (poly(rC) binding protein 2)
- ZNF292 (zinc finger protein 292)
- PPP3CA (protein phosphatase 3 catalytic subunit alpha)
- QKI (QKI, KH domain containing RNA binding)
- POTEF (POTE ankyrin domain family member F)
- P4HB (prolyl 4-hydroxylase subunit beta)
- HELZ (helicase with zinc finger)
- HIVEP2 (HIVEP zinc finger 2)
- JMJD1C (jumonji domain containing 1C)
- UBR5 (ubiquitin protein ligase E3 component n-recognin 5)
- HNRNPA1 (heterogeneous nuclear ribonucleoprotein A1)
- BCAS3 (BCAS3 microtubule associated cell migration factor)
- LUC7L3 (LUC7 like 3 pre-mRNA splicing factor)
- PTBP2 (polypyrimidine tract binding protein 2)
- SREK1 (splicing regulatory glutamic acid and lysine rich protein 1)
- YAP1 (Yes1 associated transcriptional regulator)
- PABPC1 (poly(A) binding protein cytoplasmic 1)
- ELOVL5 (ELOVL fatty acid elongase 5)
- TBL1XR1 (TBL1X/Y related 1)
- BRD2 (bromodomain containing 2)
- AKAP12 (A-kinase anchoring protein 12)
- LRPPRC (leucine rich pentatricopeptide repeat containing)
- TBK1 (TANK binding kinase 1)
- YTHDC1 (YTH N6-methyladenosine RNA binding protein C1)
- WNK1 (WNK lysine deficient protein kinase 1)
- FAM13A (family with sequence similarity 13 member A)
- BACH2 (BACH transcriptional regulator 2)
- ZBTB20 (zinc finger and BTB domain containing 20)
- PSMD14 (proteasome 26S subunit, non-ATPase 14)
- COG5 (component of oligomeric golgi complex 5)
- KTN1 (kinectin 1)
- UBA6 (ubiquitin like modifier activating enzyme 6)
- LRCH3 (leucine rich repeats and calponin homology domain containing 3)
- NBAS (NBAS subunit of NRZ tethering complex)
- ZCCHC8 (zinc finger CCHC-type containing 8)
- TSC22D2 (TSC22 domain family member 2)
- ANK2 (ankyrin 2)
- GSK3B (glycogen synthase kinase 3 beta)
- TRIO (trio Rho guanine nucleotide exchange factor)
- KDM4C (lysine demethylase 4C)
- TTC3 (tetratricopeptide repeat domain 3)
- TXNIP (thioredoxin interacting protein)
- KDM6A (lysine demethylase 6A)
- MYH9 (myosin heavy chain 9)
- RBFOX1 (RNA binding fox-1 homolog 1)
- RNF145 (ring finger protein 145)
- BRWD1 (bromodomain and WD repeat domain containing 1)
- PHC3 (polyhomeotic homolog 3)
- METTL15 (methyltransferase 15, mitochondrial 12S rRNA N4-cytidine)
- RTN4 (reticulon 4)
- GARS1 (glycyl-tRNA synthetase 1)
- RPL21 (ribosomal protein L21)
- PRRC2C (proline rich coiled-coil 2C)
- PPP1R15A (protein phosphatase 1 regulatory subunit 15A)
- SRGAP1 (SLIT-ROBO Rho GTPase activating protein 1)
- DSCAM (DS cell adhesion molecule)
- SPAG9 (sperm associated antigen 9)
- RBM25 (RNA binding motif protein 25)
- SMG1 (SMG1 nonsense mediated mRNA decay associated PI3K related kinase)
- ELF2 (E74 like ETS transcription factor 2)
- PDGFC (platelet derived growth factor C)
- SETD5 (SET domain containing 5)
- B2M (beta-2-microglobulin)
- DENND4A (DENN domain containing 4A)
- USP9X (ubiquitin specific peptidase 9 X-linked)
- CNOT1 (CCR4-NOT transcription complex subunit 1)
- ITSN2 (intersectin 2)
- LRBA (LPS responsive beige-like anchor protein)
- TENT4A (terminal nucleotidyltransferase 4A)
- MTR (5-methyltetrahydrofolate-homocysteine methyltransferase)
- ADAM9 (ADAM metallopeptidase domain 9)
- PICALM (phosphatidylinositol binding clathrin assembly protein)
- SLTM (SAFB like transcription modulator)
- MACF1 (microtubule actin crosslinking factor 1)
- RBPJ (recombination signal binding protein for immunoglobulin kappa J region)
- ARID2 (AT-rich interaction domain 2)
- NCEH1 (neutral cholesterol ester hydrolase 1)
- ZBTB10 (zinc finger and BTB domain containing 10)
- ARHGAP12 (Rho GTPase activating protein 12)
- EIF4A2 (eukaryotic translation initiation factor 4A2)
- ERRFI1 (ERBB receptor feedback inhibitor 1)
- ADAM17 (ADAM metallopeptidase domain 17)
- PDPK1 (3-phosphoinositide dependent protein kinase 1)
- ITGB1 (integrin subunit beta 1)
- NUP58 (nucleoporin 58)
- CRIM1 (cysteine rich transmembrane BMP regulator 1)
- DAPK3 (death associated protein kinase 3)
- LENG8 (leukocyte receptor cluster member 8)
- UBE2D3 (ubiquitin conjugating enzyme E2 D3)

Decreased expression (100):
- PTMA (prothymosin alpha)
- GAPDH (glyceraldehyde-3-phosphate dehydrogenase)
- TPT1 (tumor protein, translationally-controlled 1)
- BMP10 (bone morphogenetic protein 10)
- RBMS3 (RNA binding motif single stranded interacting protein 3)
- B3GALT1 (beta-1,3-galactosyltransferase 1)
- AHNAK (AHNAK nucleoprotein)
- VCL (vinculin)
- RPL35A (ribosomal protein L35a)
- CPED1 (cadherin like and PC-esterase domain containing 1)
- PDE4B (phosphodiesterase 4B)
- RPL26 (ribosomal protein L26)
- RPS8 (ribosomal protein S8)
- RPS6 (ribosomal protein S6)
- DLG1 (discs large MAGUK scaffold protein 1)
- GLI3 (GLI family zinc finger 3)
- INPP4B (inositol polyphosphate-4-phosphatase type II B)
- RPL34 (ribosomal protein L34)
- CALM2 (calmodulin 2)
- FOXP1 (forkhead box P1)
- RPS3 (ribosomal protein S3)
- CCND1 (cyclin D1)
- HSPA5 (heat shock protein family A (Hsp70) member 5)
- RPS12 (ribosomal protein S12)
- RPL31 (ribosomal protein L31)
- MYL12B (myosin light chain 12B)
- ACTG1 (actin gamma 1)
- CACNB4 (calcium voltage-gated channel auxiliary subunit beta 4)
- RPL37A (ribosomal protein L37a)
- MTHFD1L (methylenetetrahydrofolate dehydrogenase (NADP+ dependent) 1 like)
- SOX6 (SRY-box transcription factor 6)
- RPLP1 (ribosomal protein lateral stalk subunit P1)
- TMSB4X (thymosin beta 4 X-linked)
- DIAPH3 (diaphanous related formin 3)
- PGK1 (phosphoglycerate kinase 1)
- S100A4 (S100 calcium binding protein A4)
- KPNB1 (karyopherin subunit beta 1)
- LPP (LIM domain containing preferred translocation partner in lipoma)
- RPL7A (ribosomal protein L7a)
- RPL9 (ribosomal protein L9)
- LDHA (lactate dehydrogenase A)
- EBNA1BP2 (EBNA1 binding protein 2)
- MKI67 (marker of proliferation Ki-67)
- S100A6 (S100 calcium binding protein A6)
- ARL4C (ARF like GTPase 4C)
- RPLP2 (ribosomal protein lateral stalk subunit P2)
- RPS19 (ribosomal protein S19)
- RPS24 (ribosomal protein S24)
- TPM4 (tropomyosin 4)
- GLI2 (GLI family zinc finger 2)
- ENOX1 (ecto-NOX disulfide-thiol exchanger 1)
- ENO1 (enolase 1)
- SMC4 (structural maintenance of chromosomes 4)
- RPS13 (ribosomal protein S13)
- RPL12 (ribosomal protein L12)
- RPS27A (ribosomal protein S27a)
- RPL32 (ribosomal protein L32)
- RPS25 (ribosomal protein S25)
- RPL11 (ribosomal protein L11)
- UNC13A (unc-13 homolog A)
- RFC3 (replication factor C subunit 3)
- NUCKS1 (nuclear casein kinase and cyclin dependent kinase substrate 1)
- SLC1A3 (solute carrier family 1 member 3)
- NAV2 (neuron navigator 2)
- NFAT5 (nuclear factor of activated T cells 5)
- NBEA (neurobeachin)
- RPL13A (ribosomal protein L13a)
- GNAS (GNAS complex locus)
- TAS2R14 (taste 2 receptor member 14)
- EVI5 (ecotropic viral integration site 5)
- SSBP2 (single stranded DNA binding protein 2)
- GALNT5 (polypeptide N-acetylgalactosaminyltransferase 5)
- RPL36 (ribosomal protein L36)
- CAMKMT (calmodulin-lysine N-methyltransferase)
- RPS17 (ribosomal protein S17)
- NFIA (nuclear factor I A)
- RPS21 (ribosomal protein S21)
- RPL8 (ribosomal protein L8)
- GPATCH8 (G-patch domain containing 8)
- HJURP (Holliday junction recognition protein)
- CUX1 (cut like homeobox 1)
- SERPINB6 (serpin family B member 6)
- HSPB1 (heat shock protein family B (small) member 1)
- ENO2 (enolase 2)
- LOC112694756 (uncharaterized LOC112694756)
- ARL6IP1 (ARL6 interacting reticulophagy regulator 1)
- RPL23 (ribosomal protein L23)
- NAP1L1 (nucleosome assembly protein 1 like 1)
- RPL37 (ribosomal protein L37)
- RPS29 (ribosomal protein S29)
- RSL1D1 (ribosomal L1 domain containing 1)
- TUBB (tubulin beta class I)
- CYB5B (cytochrome b5 type B)
- RPL7 (ribosomal protein L7)
- PRSS23 (serine protease 23)
- RACK1 (receptor for activated C kinase 1)
- TTC28 (tetratricopeptide repeat domain 28)
- SDK1 (sidekick cell adhesion molecule 1)
- PTPRF (protein tyrosine phosphatase receptor type F)
- BMP2K (BMP2 inducible kinase)
